SA-441412
Homo sapiens, Enrichr library LINCS L1000 Chem Pert Consensus Sigs

Set type: genes differentially expressed after treatment with a drug or compound
Resource: https://maayanlab.cloud/sigcom-lincs/#/Download

Up-regulated or higher (244):
ALG8, FBXO5, PCP4, CTSH, IL6ST, G0S2, MRPS30, MCTS1, RRS1, IMP3, ETS1, GNAI1, LPAR6, COX8A, ATOX1, ITGA4, TMEM258, DEPDC1, ESR1, DAZAP2, CCN1, PSMC3IP, REEP5, RNF167, IFIT5,
UXT, HPSE, SLC39A6, CD200, SDHAF3, PIGG, IGFBP2, CCL18, EGF, POLR2I, MYL12A, RECQL, TXNIP, CD99, PDE2A, NSG1, ECT2, PBK, MAD2L1, MZT2A, COX7B, PARP2, NFIB, KIF18A, RPA3,
CIB1, CCL21, SORD, ZNF586, SNRPD2, SFRP1, CXCL14, PLAT, ITGB3BP, NELL2, ALDH1A3, ASCL1, TM7SF2, POLR2K, ATP5ME, PLSCR3, COXFA4, ALCAM, MRPS16, TMEM126B, FKBP5, ACP5, PITPNC1, SMC1A, RFC3,
NDUFAB1, KCNS3, POLR2L, KIF14, LAMP5, UBL5, PFDN4, F2R, BAG2, CCL5, ADAM9, SST, TBC1D9, LEF1, BACE2, PLN, CD93, NREP, MAGEA3, MDFIC, SLC4A7, SCML1, CNN1, MAGEA6, LSM5,
GOLT1B, NUDT1, NDUFA7, PLEKHF2, SLC75A1, MAOA, AOC3, ADH1B, FABP4, TPGS2, SNRPG, CCN2, THBD, MAFB, P4HA1, PCK1, GPNMB, SPC25, STEAP1, BCAT1, PLS3, SPDL1, PSMB9, GCA, EXOSC8,
GPR137B, MAGEA12, MOCS2, PDLIM3, TMEM123, QPCT, IFI6, AOX1, ISG15, ANXA10, IGFBP5, PIR, COL15A1, POLR3K, HLA-DOB, ADAM19, PLIN1, CDH2, P2RX5, EXO1, SNX10, FXYD5, NUDT15, CCL19, ICAM3,
MOB4, ENC1, COX6C, IFI44, UQCRQ, LIMCH1, LHFPL6, STC1, PTGER3, LY96, SFTPB, PDGFC, SNRPE, HERC5, HS3ST1, RPS17, ORC6, HHEX, IFIT1, NDUFB1, TOX3, AKAP12, CALD1, CD27, MRPL57,
PLA1A, TFPI, TRIB2, GREM1, UQCR11, MRPL23, CHCHD2, SCAND1, COX17, PLGRKT, MT2A, HLA-C, ATP6V0B, TEK, THBS4, FAM111A, EIF2S3, DSG2, LY75, HOXC6, KLF2, ITGAE, NDUFA1, HLA-F, NDUFS4,
ADIPOQ, EIF5A, LSM3, CNN3, PTTG1, SEC61G, GGCT, OLFM1, NEIL3, AP1S2, IFT25, CRIP2, PSMB3, ALG5, MMP1, PIMREG, C7, SDC2, RPS27L, SHCBP1, RMI1, ITK, BCHE, TBC1D4, HSPA4,
GNG11, IL7R, GTF2H5, PDGFRL, SLC43A3, PHTF2, G3BP1, MICB, NDC80, HLA-DQB1, HSBP1, CYP1B1, MED21, EDNRB, TGFA, BBIP1, PDK4, NT5E, LSM8

Down-regulated or lower (248):
ABCA5, ABCB1, ABCC3, ABCC6, ABCG2, ADAM28, ADCY2, AFP, AGT, AHSG, AK1, AKR1B10, AKR1C1, AKR1C2, AKR1C3, ALDH1A1, AOC1, APOA1, APOA2, APOB, APOH, AREG, ASS1, ATF4, ATP10A,
ATP1B2, ATP1B3, ATP8B1, ATP9A, AUTS2, AZU1, B4GALT5, BASP1, BBOF1, BMP2, BPGM, C5, CA2, CADM1, CD177, CD34, CD69, CDC20, CDH17, CFDP1, CHAC1, CHI3L1, CHMP4A, CHST15, CKB,
CLIC4, CLIP2, COBL, COL4A6, COL9A3, COLEC12, CORO1A, CP, CRYAB, CSF1, CX3CL1, CX3CR1, CYB561, DAB2, DAPK1, DDX3Y, DIXDC1, DKK1, DLD, DLK1, DNAJB1, DNAJB6, DSG3, DUSP2, EFNA1,
EHBP1, EIF1AY, EPB41L1, EPS8L2, FABP1, FABP5, FABP7, FAR2, FBN2, FCGBP, FEZ1, FGA, FGB, FGG, FOSL2, FOXJ3, FZD5, GABRP, GJA1, GPC3, GRB7, GRIA2, HBD, HDGF, HEPH,
HIC2, HILPDA, HMOX1, IER5, IGFBP4, IGFBP6, INAVA, IRF1, ITGB4, JCHAIN, JUNB, KAZN, KDM5D, KIT, KLF5, KRT14, KRT17, KRT19, KRT23, KRT5, LAMB1, LBP, LGALS3, LHFPL2, LIMK2,
LMNA, LPIN1, LTF, LXN, MAGED1, MAP7, MAPKAPK2, MAST2, MED24, MFAP2, MGLL, MID1IP1, MKNK1, MTF2, MUC16, MUC4, MUC5B, MYO5C, MYOF, NDRG4, NEBL, NFE2, NLRP2, NMT1, NPIPB3,
NR1H3, NR2F6, NRCAM, NT5C2, OPN3, OXA1L, PEG10, PEG3, PENK, PEX11B, PGBD5, PIM1, PIP5K1B, PITX1, PLA2G15, PLCB1, PLEKHG6, PNMA2, PPOX, PPP1R9A, PRKCA, PROM1, PRUNE2, PSMD10, PTN,
PXDN, RAB40B, RABGAP1, RARRES1, RBKS, RBM38, RBP4, REXO2, RFNG, RGCC, RHOBTB3, RPS4Y1, RRAGC, RRP12, RXRA, S100A14, S100P, SCD, SCRG1, SDHA, SELE, SELENOP, SEMA3B, SERPINA1, SERPINB3,
SERPINF1, SIK1, SIRT3, SLC16A4, SLC22A4, SLC22A5, SLC26A2, SLC2A1, SLC2A10, SLC2A3, SLC2A5, SLC35D1, SLC38A1, SLC4A4, SLC7A5, SOBP, SOD2, SORT1, SOX11, SOX9, SPATA20, SPINK2, SPOCK2, SQSTM1, STC2,
STEAP3, STK38, STXBP2, TCN1, TF, TGFB1, TGM2, TLE4, TM9SF3, TNFRSF1A, TP53I3, TPD52L1, TRIM29, UROD, VCAM1, VIL1, VNN1, VPS26A, WFDC1, ZC3H12A, ZFP36L2, ZSCAN18, ZW10
